Organism: Homo sapiens
Source: Harmonizome dataset Tahoe Therapeutics Tahoe 100M Perturbation Atlas
Set type: drug perturbation
Association: gene-drug perturbation associations by differential expression of gene following drug perturbation
Measurement: gene expression by RNA-seq

Increased expression (100):
- ITPR2 (inositol 1,4,5-trisphosphate receptor type 2)
- EIF1 (eukaryotic translation initiation factor 1)
- KIZ (kizuna centrosomal protein)
- RPS3 (ribosomal protein S3)
- RPL26 (ribosomal protein L26)
- LUC7L3 (LUC7 like 3 pre-mRNA splicing factor)
- KRT8 (keratin 8)
- PLEC (plectin)
- CMIP (c-Maf inducing protein)
- LMO7 (LIM domain 7)
- RPS12 (ribosomal protein S12)
- SRRM2 (serine/arginine repetitive matrix 2)
- TNS3 (tensin 3)
- NAV2 (neuron navigator 2)
- ZNF638 (zinc finger protein 638)
- HNRNPA1 (heterogeneous nuclear ribonucleoprotein A1)
- HSPA8 (heat shock protein family A (Hsp70) member 8)
- GARS1 (glycyl-tRNA synthetase 1)
- BPTF (bromodomain PHD finger transcription factor)
- TTC17 (tetratricopeptide repeat domain 17)
- PRRC2C (proline rich coiled-coil 2C)
- AGAP1 (ArfGAP with GTPase domain, ankyrin repeat and PH domain 1)
- RPL37A (ribosomal protein L37a)
- SMAD3 (SMAD family member 3)
- AKAP9 (A-kinase anchoring protein 9)
- TTC3 (tetratricopeptide repeat domain 3)
- OGA (O-GlcNAcase)
- EEF2 (eukaryotic translation elongation factor 2)
- EIF2S2 (eukaryotic translation initiation factor 2 subunit beta)
- MYH9 (myosin heavy chain 9)
- TAF15 (TATA-box binding protein associated factor 15)
- RAD51B (RAD51 paralog B)
- LMNA (lamin A/C)
- MBNL2 (muscleblind like splicing regulator 2)
- RPL11 (ribosomal protein L11)
- KRT18 (keratin 18)
- AARS1 (alanyl-tRNA synthetase 1)
- RERE (arginine-glutamic acid dipeptide repeats)
- ANKRD11 (ankyrin repeat domain 11)
- MPRIP (myosin phosphatase Rho interacting protein)
- RPL9 (ribosomal protein L9)
- ARID1B (AT-rich interaction domain 1B)
- BCAS3 (BCAS3 microtubule associated cell migration factor)
- SETD5 (SET domain containing 5)
- NEBL (nebulette)
- NACA (nascent polypeptide associated complex subunit alpha)
- ERC1 (ELKS/RAB6-interacting/CAST family member 1)
- PPP6R3 (protein phosphatase 6 regulatory subunit 3)
- MBNL1 (muscleblind like splicing regulator 1)
- ETNK1 (ethanolamine kinase 1)
- THOC2 (THO complex subunit 2)
- AKAP13 (A-kinase anchoring protein 13)
- MYCBP2 (MYC binding protein 2)
- PCLO (piccolo presynaptic cytomatrix protein)
- EEF1A1 (eukaryotic translation elongation factor 1 alpha 1)
- TRIO (trio Rho guanine nucleotide exchange factor)
- RABGEF1 (RAB guanine nucleotide exchange factor 1)
- TBC1D22A (TBC1 domain family member 22A)
- MBD5 (methyl-CpG binding domain protein 5)
- ZFAND3 (zinc finger AN1-type containing 3)
- NUMA1 (nuclear mitotic apparatus protein 1)
- HELZ (helicase with zinc finger)
- ST13 (ST13 Hsp70 interacting protein)
- SSH2 (slingshot protein phosphatase 2)
- EIF4B (eukaryotic translation initiation factor 4B)
- HERC4 (HECT and RLD domain containing E3 ubiquitin protein ligase 4)
- NONO (non-POU domain containing octamer binding)
- BRD4 (bromodomain containing 4)
- ZBTB20 (zinc finger and BTB domain containing 20)
- EZR (ezrin)
- PTEN (phosphatase and tensin homolog)
- P4HB (prolyl 4-hydroxylase subunit beta)
- SPTBN1 (spectrin beta, non-erythrocytic 1)
- HIVEP2 (HIVEP zinc finger 2)
- PCCA (propionyl-CoA carboxylase subunit alpha)
- CBX5 (chromobox 5)
- HP1BP3 (heterochromatin protein 1 binding protein 3)
- VGLL4 (vestigial like family member 4)
- NHSL1 (NHS like 1)
- GIGYF2 (GRB10 interacting GYF protein 2)
- JMJD1C (jumonji domain containing 1C)
- YEATS2 (YEATS domain containing 2)
- PSAT1 (phosphoserine aminotransferase 1)
- RPL37 (ribosomal protein L37)
- CEP128 (centrosomal protein 128)
- VPS53 (VPS53 subunit of GARP complex)
- SRSF11 (serine and arginine rich splicing factor 11)
- RBM26 (RNA binding motif protein 26)
- AFDN (afadin, adherens junction formation factor)
- KLF5 (KLF transcription factor 5)
- IARS1 (isoleucyl-tRNA synthetase 1)
- RPL7A (ribosomal protein L7a)
- ARHGAP18 (Rho GTPase activating protein 18)
- SPTAN1 (spectrin alpha, non-erythrocytic 1)
- TARS1 (threonyl-tRNA synthetase 1)
- PRELID2 (PRELI domain containing 2)
- TBC1D8 (TBC1 domain family member 8)
- MKI67 (marker of proliferation Ki-67)
- RPL13A (ribosomal protein L13a)
- GLG1 (golgi glycoprotein 1)

Decreased expression (100):
HSP90AA1, PHLDA1, HSPA5, GAPDH, SLC2A3, TMSB10, TMEM123, NKD1, MT2A, ROBO1, CD46, PTMA, SERPINE1, PABPC1, PPFIBP1, HSP90AB1, PDGFA, HSP90B1, CCND1, AHNAK, FTH1, NDRG1, ADGRL2, POTEF, H1-0,
LIMS1, VMP1, PDIA3, CCNL1, ANKRD28, IER3, CDK8, CTNNB1, IPO7, FHIT, HMGB1, IMMP2L, HSPH1, YAP1, SDK1, PROX1, ROBO2, TPM4, FOSL1, ARF4, NUDT4, USP34, PERP, TBL1XR1, MT1X,
CDCP1, SNTB1, CTDSPL, PFN1, TUBA1B, KDM7A, VDAC1, DDX1, VOPP1, MRPS6, MAML2, CCT6A, HMGA1, UFM1, SLC20A1, ACTN4, HSPD1, PAN3, SDC4, AKAP12, XPO7, PPARG, SEMA3A, SNX9, RYBP,
RASA2, ZFP36L1, FTL, OXR1, DCBLD2, COG5, CANX, UGCG, MYOF, RBM39, PTBP2, SETX, ANKRD1, S100A10, ATP2A2, S100A11, TM9SF3, GART, MARCHF7, GRIK5, CLTC, ACTR2, GBE1, IPO5, ESCO1

Set: Irinotecan (hydrochloride)_SW480
Irinotecan (hydrochloride) perturbation in SW480 cell line (Tahoe Therapeutics)
